BA-34-BQ43_1uM
Homo sapiens, Harmonizome dataset NIBR DRUG-seq U2OS MoA Box Gene Expression Profiles

Dose=1uM, Azd-1152hqpa, Aurora-C (ARK3) Kinase Inhibitors;Inhibitors of Signal Transduction Pathways;Aurora-B (ARK2) Kinase Inhibitors;Antimitotic Drugs targeting AURKC, AURKB (Novartis, 16007391)

Link: https://pubchem.ncbi.nlm.nih.gov/compound/16007391
Set type: drug perturbation
Association: gene-drug perturbation associations by differential expression of gene following drug perturbation
Measurement: gene expression by RNA-seq

Increased expression (36):
- CDPF1 (cysteine rich DPF motif domain containing 1)
- FDXR (ferredoxin reductase)
- VAPA (VAMP associated protein A)
- RPL19 (ribosomal protein L19)
- RPL41 (ribosomal protein L41)
- RPL8 (ribosomal protein L8)
- GPX1 (glutathione peroxidase 1)
- NDUFAF8 (NADH:ubiquinone oxidoreductase complex assembly factor 8)
- TIMP1 (TIMP metallopeptidase inhibitor 1)
- PHLDA3 (pleckstrin homology like domain family A member 3)
- FAU (FAU ubiquitin like and ribosomal protein S30 fusion)
- TP53I3 (tumor protein p53 inducible protein 3)
- BAX (BCL2 associated X, apoptosis regulator)
- NNMT (nicotinamide N-methyltransferase)
- RPL11 (ribosomal protein L11)
- RACK1 (receptor for activated C kinase 1)
- BUB1B-PAK6 (BUB1B-PAK6 readthrough)
- RPL13A (ribosomal protein L13a)
- RPS15 (ribosomal protein S15)
- RPS15A (ribosomal protein S15a)
- RPS5 (ribosomal protein S5)
- RPL34 (ribosomal protein L34)
- S100A6 (S100 calcium binding protein A6)
- RPL36 (ribosomal protein L36)
- NTPCR (nucleoside-triphosphatase, cancer-related)
- NECTIN4 (nectin cell adhesion molecule 4)
- SPRR2D (small proline rich protein 2D)
- APRT (adenine phosphoribosyltransferase)
- LPA (lipoprotein(a))
- LCE1E (late cornified envelope 1E)
- PRDX5 (peroxiredoxin 5)
- COXFA4L3 (cytochrome c oxidase associated subunit FA4L3)
- RPL18 (ribosomal protein L18)
- GLS2 (glutaminase 2)
- MYH6 (myosin heavy chain 6)
- RPLP2 (ribosomal protein lateral stalk subunit P2)

Decreased expression (15):
HSPA1A, CSDE1, MARCKSL1, KDM1A, TACC3, MCM7, STMN1, RRM2, LIMS1, CDCA3, TBC1D7, MCM3, PSRC1, EIF3B, PRPF3
